Set: BC-26-LE04_0.1uM
Species: Homo sapiens
Database: Harmonizome dataset NIBR DRUG-seq U2OS MoA Box Gene Expression Profiles
Description: Dose=0.1uM, Venlafaxine, 5-HT Reuptake Inhibitors;Norepinephrine Reuptake Inhibitors targeting SLC6A2, SLC6A4 (Novartis, 5656)
Link: https://pubchem.ncbi.nlm.nih.gov/compound/5656
Set type: drug perturbation
Association: gene-drug perturbation associations by differential expression of gene following drug perturbation
Measurement: gene expression by RNA-seq

Increased expression (238):
LSM7 GAPDH ATOX1 PPDPF EIF5AL1 SNRPA NDUFB10 RPS18 LMNA COX8A MFAP2 RPL18A TBCB SEC61A1 RPL37A SNRPB PHPT1 HSPB1 CCT7 PRPF8 TMEM9 HSD17B10 KRT17 UQCC3 SSNA1
NDUFA9 POLR2E PPP4C RPL28 RPL18 KEAP1 BCAR1 PTOV1 DYNLRB1 NDUFS5 TMEM109 TRAF7 RPLP2 RABAC1 UBE2C FLOT1 GSDMD THOC6 RPL15 AP2S1 ZNF592 FIBP PSMD3 DDAH2 PRMT2
TMEM132A TAF6 AXL TRAP1 PLXNB2 GAMT MYDGF TIMM17B RPS5 CCND3 HYAL2 BUD31 MANBAL VPS28 HMGA1 MLF2 SPATA33 GPC1 NUDT1 PRRX2 SLC22A17 RBM38 CD81 RHOG PTRHD1
RNASEK RPS15 SELENON PACSIN3 FAM50A SSC4D AURKAIP1 POLR2F RPS14 DDIT4 C1QL1 LGALS1 INTS11 WDR46 PPP1CA CST3 AP1M1 DNLZ MT1X HRAS MTLN PDZD2 CDK11A BLVRB TAGLN
TRIM27 CDT1 MED25 BRAT1 NDUFA3 COL1A2 NAA10 TK1 TAGLN2 MVP UBB NAT14 LTBR C1orf198 FBXW5 NDUFA13 RPS27 P3H1 TPM2 PAFAH1B3 GALK1 FAAP20 RPL38 WASF2 MAPKAPK2
UBTF SCAND1 INTS1 XRCC1 MSRB1 MPG CAPNS1 NDUFA11 PCOLCE NDUFC2 SHISA5 PKMYT1 MAP7D1 PRAF2 ASPSCR1 TNNI3 DNAJB12 SYNPO ECI1 MAP1S ZNRD2 BIN1 PRDX2 POLR2J CRABP2
YDJC OAZ1 CIB1 CDC37 CRYAB RPL31 UBXN1 NRBP1 PLCD1 PEF1 ARL2 TIMM44 TRAPPC1 UNC13D GPNMB GCGR MICOS13 TMEM214 SLC3A2 KLHDC3 MAGED2 MYL6 CAMK1 NDUFV3 NF2
MVD TXNRD2 AAK1 SLC33A2 COMMD4 ASF1B CTSD CLU NPPC UBA1 TLE5 RPLP1 TUFM ATP5F1D PRDX5 CALR RAD9A RPL35A HACL2 CLPTM1 RNF168 POLD2 TEDC1 COX6B1 YLPM1
NT5C TRAIP APBB1 SLC12A7 SYNGR1 ROMO1 MAPK12 TSPAN9 TRABD TMEM205 HDGF P4HB CUEDC1 TMED1 BOK PLEKHG3 MOGS C12orf57 LOC112694756 HCFC1R1 SLC52A2 UBL7 FUS ZFPL1 STK11
HIRIP3 DGCR6L LSR METRN FZR1 PCYT2 EIF3G EGR4 SEM1 RASSF7 GALE PEX14 PYCR1

Decreased expression (624):
LRRC37B, WNK1, EIF1, PRELID3B, CBFB, CDKN2C, NDUFAF8, NCBP2, RPL4, TPT1, ARMCX2, TYMS, EEF1A1, RPL12, PCLAF, RPS8, YBX3, AP3S1, VMA12, ARHGAP11A, RPL23, HDHD2, RAI14, OCIAD1, NOL7,
TCTN3, AP2B1, RPL6, XTBD1, HACD3, TMEM106B, RAN, MAGEA1, DST, MAGEA3, PGK1, GPX8, RPS12, RAD21, MZT1, RBM22, COMMD3, GADD45A, GTF2A2, CAND1, MCM3, MRM2, MTHFD2, SLC39A9, HIF1A,
TRIM11, NPM1, UBE2F, YWHAG, ATP5PF, SRSF3, ERBIN, DGUOK, XPO1, MRFAP1, DNAJC10, CMTM3, RPL11, PDIA6, CENPE, RNF11, MBTPS1, RRAD, TMPO, RAB32, BTN3A3, ERH, GPR176, GNAI1, PHLDB2,
FAM20B, E2F6, CHMP2B, PRAME, LSM1, HIGD1A, SELENOK, TMEM170A, ALG2, RPS6, TAF7, SND1, LRRC28, NSMCE3, SHQ1, PPP2R5D, EMB, C14orf119, SNRPD3, FTH1, CLIC4, RPL5, B2M, UACA, CDK2AP1,
ITGB1BP1, PSMG3, CISD1, FOXN3, RPL27A, ZC3H15, MAGEC1, NUP54, MKRN2, MGST1, ID1, CCT6A, PURB, S100A10, LAMTOR5, TAF9, TTC3, HDAC8, PEBP1, DNAJB11, SLBP, PTBP3, YY1AP1, ARL6IP1, GNL3,
TMEM39A, HNRNPC, HINT1, BICD2, UBE2E3, GLYAT, CLCN3, MTHFD1L, MPC2, EI24, COMMD3-BMI1, VDAC1, OSTC, NBEAL1, ARMCX3, ATP1B3, BLOC1S2, TMSB10, VIM, PSMG1, SLAIN2, EBNA1BP2, SLC43A3, SPTLC1, UFSP2,
IGBP1, KCTD17, DUSP12, SERF1A, MAT2A, CDK14, ATP5F1B, URB1, ILDR2, NAP1L1, WDR77, FNBP4, EIF4G2, KCTD9, TARDBP, COA4, TM4SF1, CHCHD2, SEPTIN2, CLNS1A, KIF2A, CLCN6, UMPS, ACTG1, TIPRL,
ESCO2, RIC1, POLR2K, GTF3A, GOLGA4, RPS3A, TBK1, PMEPA1, BPTF, PLAGL1, UBE2V2, PPA1, ARL6IP5, SEC31A, SNAP23, CAP1, MRPS23, ACOT13, TSPAN3, KPNA4, BEX2, UBE2N, ESD, IKBIP, CHORDC1,
RPL9, CDYL, PPP2CB, RINT1, LDHB, TRIAP1, SRFBP1, TXNL4A, C12orf75, EIF3L, GSDME, UBQLN1, SCHIP1, UQCRQ, MAP1LC3B, ATP5PB, ATP5MC3, SLC9A3, PACRGL, LRPPRC, XAGE1A, EXOSC3, GPX7, C1orf52, ZCCHC17,
EPC1, CHCHD1, PDIA3, ITGAE, RPL26L1, ERCC8, IFNGR1, COMMD8, TMEM231, CYB5A, RBL1, DNAJC14, OCIAD2, ANXA5, RBMS3, NKTR, GLO1, DENND5A, RNF38, USP24, SFT2D3, MOSMO, COX14, GUF1, ANKHD1-EIF4EBP3,
CFAP58, PLIN2, PEX13, ZNHIT3, RIOX1, RNF115, TM2D3, ZHX3, SPARC, B4GALNT1, IL11RA, COX17, YWHAQ, MAP3K7, DYNLL1, DHRS2, FHL2, SRP14, PANK2, COPRS, DUSP7, ENAH, TAF1D, SRSF9, PARP1,
GXYLT2, AAGAB, CISD2, ABHD5, SNTB2, MAGEF1, GSPT1, MAD2L1BP, CARD16, IPO7, DEK, LYSMD4, BIRC5, PPP4R3B, HSBP1, POTEF, CYLD, RBM48, VPS4B, GPBP1, SDK1, C1orf174, NCBP2AS2, SMNDC1, VMP1,
KRT10, MRPL41, MPLKIP, SOD1, ULK1, PPP3CA, MMAB, DPY30, SBDS, UBE2B, RPL23A, CYCS, YTHDF3, CASP7, SDHD, RSRP1, INAFM2, NLN, TXNRD1, AURKA, FKBP1C, RWDD1, AHI1, LIN7C, RNF103-CHMP3,
ANAPC7, MTMR12, MTERF1, PSMA1, BEST1, TGDS, PPP1CC, PAQR3, CRKL, SERINC2, CCNB1IP1, LSM5, CBR1, UBE2A, GALNT18, SRSF2, MAGEA4, PSMA5, TBC1D10B, TPM1, RPL17-C18orf32, C1GALT1, RHOBTB3, ATP6V0E2, SEC23A,
TUBA1C, DUT, ALDH3A2, PTPN21, RPS23, FSTL1, MRPL42, ZWINT, BNIP3L, SUN3, EEF1B2, LPGAT1, RAD17, LITAF, EIF4A2, KHDRBS1, PRMT6, RPL3, MELK, TUBB6, MTOR, TCP1, NDN, IMMT, USP7,
WDHD1, RSL24D1, TMEM126B, FMR1, BICDL1, PPCS, RRAS, DAZAP2, PDS5B, AMIGO2, NENF, R3HDM1, COX5A, PABPC1, CBX3, VTI1A, EIF3M, RPL36AL, UBE2D3, COA5, CAPZA1, GNG12, NAA50, TOP2A, TMEM59,
EMC8, CDK7, SEPHS1, RRAGC, GSG1, FGF1, LEPROTL1, TRA2B, CHAC2, TWIST2, RPL7, PLIN4, ISOC1, SLC66A3, KDELR2, LPIN1, TIMM8B, SMIM12, CCDC14, TAF5L, FAM216A, ZDHHC6, GOPC, QDPR, TMEM98,
SS18L2, DCTPP1, PRDX3, NFKBIA, DCUN1D2, CT45A5, COPS8, GJD3, YY1, WASF3, RPS4X, CSTF2, RIOK3, HINT3, KDM3B, SRSF7, CNIH1, ATXN10, TRNT1, ATG5, PLEKHA1, MAK16, BBS4, C11orf58, MLEC,
MTO1, MLLT6, BTBD10, HERPUD1, GPRASP2, RBM15, SIVA1, MRPL48, PSMG2, ING1, TIMM21, KIF5B, ERCC3, MESD, YWHAH, CREB1, OARD1, GABPB1, STXBP1, CTBP2, BRAF, KMT2E, KIF4A, CACYBP, TUBA1B,
RAB1A, NPTN, RPS20, RBM39, FBXO7, HMGB1, PCID2, S1PR3, GPN1, SKA2, EIF4H, VIRMA, PCNA, ZMYM4, TMEM70, RSRC2, SHISA9, CCDC93, PPP2R5E, SOD2, DELE1, COL6A1, SMIM10L1, ANXA4, LDHA,
HENMT1, TPST2, RP9, RAB2B, PTGES3, HNRNPR, BFAR, MCU, ZNF354C, SSTR2, PAPSS2, PTPRJ, TFRC, UBXN2B, DONSON, TMCC1, FEM1B, GSE1, ZNF621, KCTD3, ARPC2, UQCRC2, NDRG2, NDUFAB1, ZSWIM7,
NPC2, MRFAP1L1, ALDH2, PFDN1, GTF2E1, NHSL2, HOOK3, EML4, ATP5F1E, PSAT1, CD63, ILF2, GLT8D1, ADAMTS6, NDUFB2, CD109, MRPL30, PPM1D, SMYD2, SEC13, APOLD1, C3orf38, NEK7, KIF1B, PODNL1,
PEX3, CASP2, RRS1, ARPP19, NUP37, SLC20A1, GGH, NOL9, RFC5, SLC19A1, ERP29, AHCY, ATP6AP2, TXNDC17, ZNF398, CTSC, PGM3, INVS, CXorf38, LYRM1, IRF2BP2, RANBP1, NAPG, HMGN3, DCLRE1B,
OXSR1, CPPED1, ZNF71, CYFIP2, EXT1, FRYL, HSPA14, SPCS1, DERL2, VAMP7, EXOSC1, HYAL3, UBE2K, SUSD6, NUAK1, MANF, GNAI3, PBK, MYEOV, UQCRH, ERVK3-1, CHURC1, DBI, COA3, CAMK4,
DDX20, ATRAID, NPHP3, ZPR1, VMA21, RRM2, SELENOH, DHRS4L2, ZXDC, RPS17, NACA, ZNF644, NUP35, MPPE1, HOXA10, ADM5, MYO9A, MRPL51, OAT, RAB22A, SEC61A2, USP1, MRPS6, PSMA7
